Gene set: flecainide-3761
Species: Homo sapiens
Database: Harmonizome dataset CMAP Signatures of Differentially Expressed Genes for Small Molecules
Set type: small molecule perturbation
Association: gene-small molecule associations by differential expression of gene following small molecule perturbation
Measurement: gene expression by microarray

Increased expression (98):
- ACTN3 (actinin alpha 3)
- ADAM22 (ADAM metallopeptidase domain 22)
- AFP (alpha fetoprotein)
- AGRN (agrin)
- ALOXE3 (arachidonate epidermal lipoxygenase 3)
- AMH (anti-Mullerian hormone)
- APOE (apolipoprotein E)
- AQP1 (aquaporin 1 (Colton blood group))
- ATPAF2 (ATP synthase mitochondrial F1 complex assembly factor 2)
- BBC3 (BCL2 binding component 3)
- BCL2 (BCL2 apoptosis regulator)
- BMP10 (bone morphogenetic protein 10)
- BRF1 (BRF1 general transcription factor IIIB subunit)
- BRINP2 (BMP/retinoic acid inducible neural specific 2)
- BTN2A3P (butyrophilin subfamily 2 member A3, pseudogene)
- CA5B (carbonic anhydrase 5B)
- CASP10 (caspase 10)
- CCL21 (C-C motif chemokine ligand 21)
- CLTA (clathrin light chain A)
- CNGB3 (cyclic nucleotide gated channel subunit beta 3)
- CREBZF (CREB/ATF bZIP transcription factor)
- CYP2B6 (cytochrome P450 family 2 subfamily B member 6)
- CYP2B7P (cytochrome P450 family 2 subfamily B member 7, pseudogene)
- DES (desmin)
- DNAJC4 (DnaJ heat shock protein family (Hsp40) member C4)
- ERO1B (endoplasmic reticulum oxidoreductase 1 beta)
- F9 (coagulation factor IX)
- FHL3 (four and a half LIM domains 3)
- FLJ11292
- FLRT2 (fibronectin leucine rich transmembrane protein 2)
- FUT6 (fucosyltransferase 6)
- FZR1 (fizzy and cell division cycle 20 related 1)
- GATM (glycine amidinotransferase)
- GJB5 (gap junction protein beta 5)
- GNL3LP1 (G protein nucleolar 3 like pseudogene 1)
- GP5 (glycoprotein V platelet)
- GPC3 (glypican 3)
- GRAP (GRB2 related adaptor protein)
- HLA-DRB4 (major histocompatibility complex, class II, DR beta 4)
- IFT27 (intraflagellar transport 27)
- IGHA1 (immunoglobulin heavy constant alpha 1)
- ITGB8 (integrin subunit beta 8)
- KCNAB1 (potassium voltage-gated channel subfamily A regulatory beta subunit 1)
- KCNH6 (potassium voltage-gated channel subfamily H member 6)
- KCNMA1 (potassium calcium-activated channel subfamily M alpha 1)
- KIAA0319L (KIAA0319 like)
- MAPK14 (mitogen-activated protein kinase 14)
- MC2R (melanocortin 2 receptor)
- MUC16 (mucin 16, cell surface associated)
- MXD4 (MAX dimerization protein 4)
- NCDN (neurochondrin)
- NKX3-2 (NK3 homeobox 2)
- NR1H4 (nuclear receptor subfamily 1 group H member 4)
- NRAP (nebulin related anchoring protein)
- OBSL1 (obscurin like cytoskeletal adaptor 1)
- PARVA (parvin alpha)
- PGAP3 (post-GPI attachment to proteins phospholipase 3)
- PMCHL1 (pro-melanin concentrating hormone like 1 (pseudogene))
- PRB4 (proline rich protein BstNI subfamily 4)
- PRKACA (protein kinase cAMP-activated catalytic subunit alpha)
- PRKCI (protein kinase C iota)
- PRPH2 (peripherin 2)
- PSG4 (pregnancy specific beta-1-glycoprotein 4)
- PSORS1C1 (psoriasis susceptibility 1 candidate 1)
- PTPRO (protein tyrosine phosphatase receptor type O)
- PYY (peptide YY)
- RAB5C (RAB5C, member RAS oncogene family)
- RABEP2 (rabaptin, RAB GTPase binding effector protein 2)
- RND1 (Rho family GTPase 1)
- RRAD (RRAD, Ras related glycolysis inhibitor and calcium channel regulator)
- SCN11A (sodium voltage-gated channel alpha subunit 11)
- SCN1B (sodium voltage-gated channel beta subunit 1)
- SERPINB3 (serpin family B member 3)
- SHOX2 (SHOX homeobox 2)
- SIGLEC1 (sialic acid binding Ig like lectin 1)
- SIRPB1 (signal regulatory protein beta 1)
- SLC17A4 (solute carrier family 17 member 4)
- SLC26A3 (solute carrier family 26 member 3)
- SLC35D1 (solute carrier family 35 member D1)
- SLC6A20 (solute carrier family 6 member 20)
- SLC8A1 (solute carrier family 8 member A1)
- SRSF7 (serine and arginine rich splicing factor 7)
- ST3GAL2 (ST3 beta-galactoside alpha-2,3-sialyltransferase 2)
- TAC3 (tachykinin precursor 3)
- TADA3 (transcriptional adaptor 3)
- TBC1D22B (TBC1 domain family member 22B)
- TBCD (tubulin folding cofactor D)
- TCP10L3 (t-complex 10 like 3 (pseudogene))
- TFDP3 (transcription factor Dp family member 3)
- TNFRSF10C (TNF receptor superfamily member 10c)
- TOX (thymocyte selection associated high mobility group box)
- TRAF2 (TNF receptor associated factor 2)
- TRIM36 (tripartite motif containing 36)
- TSGA10 (testis specific 10)
- WIZ (WIZ zinc finger)
- ZNF3 (zinc finger protein 3)
- ZNF780B (zinc finger protein 780B)
- ZSCAN18 (zinc finger and SCAN domain containing 18)

Decreased expression (98):
- FBXO31 (F-box protein 31)
- H2AC18 (H2A clustered histone 18)
- H2AC4 (H2A clustered histone 4)
- TNFRSF14 (TNF receptor superfamily member 14)
- COX6A2 (cytochrome c oxidase subunit 6A2)
- SCIN (scinderin)
- YPEL1 (yippee like 1)
- NPFFR1 (neuropeptide FF receptor 1)
- YIF1B (Yip1 interacting factor homolog B, membrane trafficking protein)
- NBEAL2 (neurobeachin like 2)
- ZNF573 (zinc finger protein 573)
- LOC202181
- PIN1P1 (peptidylprolyl cis/trans isomerase, NIMA-interacting 1 pseudogene 1)
- DCAF4 (DDB1 and CUL4 associated factor 4)
- CUZD1 (CUB and zona pellucida like domains 1)
- ECM1 (extracellular matrix protein 1)
- KCTD17 (potassium channel tetramerization domain containing 17)
- CHM (CHM Rab escort protein)
- ABCG2 (ATP binding cassette subfamily G member 2 (JR blood group))
- ARC (activity regulated cytoskeleton associated protein)
- PRPH (peripherin)
- ACTR8 (actin related protein 8)
- TAF5L (TATA-box binding protein associated factor 5 like)
- CINP (cyclin dependent kinase 2 interacting protein)
- SNTA1 (syntrophin alpha 1)
- FGL1 (fibrinogen like 1)
- OVOL1 (ovo like transcriptional repressor 1)
- PITX2 (paired like homeodomain 2)
- IRF2BP1 (interferon regulatory factor 2 binding protein 1)
- OGDHL (oxoglutarate dehydrogenase L)
- SARS2 (seryl-tRNA synthetase 2, mitochondrial)
- DRC4 (dynein regulatory complex subunit 4)
- HAUS2 (HAUS augmin like complex subunit 2)
- H4C4 (H4 clustered histone 4)
- TNFSF15 (TNF superfamily member 15)
- PTPRS (protein tyrosine phosphatase receptor type S)
- TBX19 (T-box transcription factor 19)
- TINAGL1 (tubulointerstitial nephritis antigen like 1)
- PIM2 (Pim-2 proto-oncogene, serine/threonine kinase)
- ADAM23 (ADAM metallopeptidase domain 23)
- SPTLC3 (serine palmitoyltransferase long chain base subunit 3)
- SELL (selectin L)
- S100A3 (S100 calcium binding protein A3)
- CYP2J2 (cytochrome P450 family 2 subfamily J member 2)
- CBL (Cbl proto-oncogene)
- PODXL2 (podocalyxin like 2)
- CSRNP3 (cysteine and serine rich nuclear protein 3)
- ATF7IP2 (activating transcription factor 7 interacting protein 2)
- DGCR11 (DiGeorge syndrome critical region gene 11)
- GPR19 (G protein-coupled receptor 19)
- STK16 (serine/threonine kinase 16)
- H2AC13 (H2A clustered histone 13)
- SMARCD3 (SWI/SNF related BAF chromatin remodeling complex subunit D3)
- VPS50 (VPS50 subunit of EARP/GARPII complex)
- TBC1D8B (TBC1 domain family member 8B)
- CA11 (carbonic anhydrase 11 (inactive))
- PCBP4 (poly(rC) binding protein 4)
- HOXC11 (homeobox C11)
- SPTBN2 (spectrin beta, non-erythrocytic 2)
- APBB1 (amyloid beta precursor protein binding family B member 1)
- SLC4A3 (solute carrier family 4 member 3)
- GDAP1 (ganglioside induced differentiation associated protein 1)
- MAGEF1 (MAGE family member F1)
- CYB5R2 (cytochrome b5 reductase 2)
- ELSPBP1 (epididymal sperm binding protein 1)
- ASAP1-IT1 (ASAP1 intronic transcript 1)
- PIGQ (phosphatidylinositol glycan anchor biosynthesis class Q)
- ENTPD5 (ectonucleoside triphosphate diphosphohydrolase 5)
- PGPEP1 (pyroglutamyl-peptidase I)
- ARHGEF1 (Rho guanine nucleotide exchange factor 1)
- CXCL3 (C-X-C motif chemokine ligand 3)
- SULT2B1 (sulfotransferase family 2B member 1)
- QSER1 (glutamine and serine rich 1)
- LSM14B (LSM family member 14B)
- GRAMD1C (GRAM domain containing 1C)
- ZNF385D (zinc finger protein 385D)
- STAG3L1 (STAG3 cohesin complex component like 1 (pseudogene))
- TSKU (tsukushi, small leucine rich proteoglycan)
- DHRS9 (dehydrogenase/reductase 9)
- PGP (phosphoglycolate phosphatase)
- SAYSD1 (SAYSVFN motif domain containing 1)
- SCUBE3 (signal peptide, CUB domain and EGF like domain containing 3)
- SCG2 (secretogranin II)
- LY86 (lymphocyte antigen 86)
- LRP4 (LDL receptor related protein 4)
- PSTPIP2 (proline-serine-threonine phosphatase interacting protein 2)
- APOL6 (apolipoprotein L6)
- CHRM3 (cholinergic receptor muscarinic 3)
- HAAO (3-hydroxyanthranilate 3,4-dioxygenase)
- ANXA10 (annexin A10)
- STXBP5L (syntaxin binding protein 5L)
- CORT (cortistatin)
- ZNF140 (zinc finger protein 140)
- PRR15L (proline rich 15 like)
- RFPL3 (ret finger protein like 3)
- IFT81 (intraflagellar transport 81)
- RNF25 (ring finger protein 25)
- THRB (thyroid hormone receptor beta)
